CPC006 PC3 24H-l-690,488-10.0
Homo sapiens, Enrichr library LINCS L1000 Chem Pert

Set type: genes differentially expressed after treatment with a drug or compound
Resource: https://clue.io/

Up-regulated or higher (130):
- ABCC3 (ATP binding cassette subfamily C member 3)
- ABCF2 (ATP binding cassette subfamily F member 2)
- ABHD2 (abhydrolase domain containing 2, acylglycerol lipase)
- ACO2 (aconitase 2)
- ACOX3 (acyl-CoA oxidase 3, pristanoyl)
- ACSF2 (acyl-CoA synthetase family member 2)
- ADCY2 (adenylate cyclase 2)
- ADH5 (alcohol dehydrogenase 5 (class III), chi polypeptide)
- ADRA1A (adrenoceptor alpha 1A)
- ADRA2B (adrenoceptor alpha 2B)
- ALDH3A2 (aldehyde dehydrogenase 3 family member A2)
- ALG8 (ALG8 alpha-1,3-glucosyltransferase)
- AMHR2 (anti-Mullerian hormone receptor type 2)
- ANP32A (acidic nuclear phosphoprotein 32 family member A)
- ANXA2P2 (annexin A2 pseudogene 2)
- AOX1 (aldehyde oxidase 1)
- AP2S1 (adaptor related protein complex 2 subunit sigma 1)
- APAF1 (apoptotic peptidase activating factor 1)
- ARHGAP28 (Rho GTPase activating protein 28)
- ASAH1 (N-acylsphingosine amidohydrolase 1)
- ASRGL1 (asparaginase and isoaspartyl peptidase 1)
- ASXL2 (ASXL transcriptional regulator 2)
- ATG9A (autophagy related 9A)
- ATP2C1 (ATPase secretory pathway Ca2+ transporting 1)
- ATP6V0C (ATPase H+ transporting V0 subunit c)
- ATXN1 (ataxin 1)
- AURKB (aurora kinase B)
- BCL10 (BCL10 immune signaling adaptor)
- BTF3P11 (basic transcription factor 3 pseudogene 11)
- C2CD2L (C2CD2 like)
- C2CD5 (C2 calcium dependent domain containing 5)
- CAPN10 (calpain 10)
- CAPZA2 (capping actin protein of muscle Z-line subunit alpha 2)
- CASP6 (caspase 6)
- CAV2 (caveolin 2)
- CBLL1 (Cbl proto-oncogene like 1)
- CCL18 (C-C motif chemokine ligand 18)
- CCL25 (C-C motif chemokine ligand 25)
- CDC14B (cell division cycle 14B)
- CDH3 (cadherin 3)
- CDHR1 (cadherin related family member 1)
- CEP72 (centrosomal protein 72)
- CEP76 (centrosomal protein 76)
- CNPPD1 (cyclin Pas1/PHO80 domain containing 1)
- COLGALT2 (collagen beta(1-O)galactosyltransferase 2)
- CPA4 (carboxypeptidase A4)
- CPD (carboxypeptidase D)
- CPSF7 (cleavage and polyadenylation specific factor 7)
- CREB3L1 (cAMP responsive element binding protein 3 like 1)
- CROCC (ciliary rootlet coiled-coil, rootletin)
- CRYGA (crystallin gamma A)
- CRYGB (crystallin gamma B)
- CYP2W1 (cytochrome P450 family 2 subfamily W member 1)
- DAPK1 (death associated protein kinase 1)
- DBH (dopamine beta-hydroxylase)
- DCAF10 (DDB1 and CUL4 associated factor 10)
- DNAI2 (dynein axonemal intermediate chain 2)
- DNAJC16 (DnaJ heat shock protein family (Hsp40) member C16)
- DPT (dermatopontin)
- DRD2 (dopamine receptor D2)
- DYNC2LI1 (dynein cytoplasmic 2 light intermediate chain 1)
- EDA (ectodysplasin A)
- EIF3M (eukaryotic translation initiation factor 3 subunit M)
- EPN2 (epsin 2)
- EPOR (erythropoietin receptor)
- EXD3 (exonuclease 3'-5' domain containing 3)
- FAM13B (family with sequence similarity 13 member B)
- FBLN1 (fibulin 1)
- FBXL12 (F-box and leucine rich repeat protein 12)
- FLNA (filamin A)
- FOXRED2 (FAD dependent oxidoreductase domain containing 2)
- FSD1 (fibronectin type III and SPRY domain containing 1)
- FUT1 (fucosyltransferase 1 (H blood group))
- GCLC (glutamate-cysteine ligase catalytic subunit)
- GDI2 (GDP dissociation inhibitor 2)
- GOLPH3L (golgi phosphoprotein 3 like)
- GPR107 (G protein-coupled receptor 107)
- GREM2 (gremlin 2, DAN family BMP antagonist)
- GRID2 (glutamate ionotropic receptor delta type subunit 2)
- GTF2IRD1 (GTF2I repeat domain containing 1)
- GTF3A (general transcription factor IIIA)
- GTSE1 (G2 and S-phase expressed 1)
- H3C3 (H3 clustered histone 3)
- HEMK1 (HemK methyltransferase 1, mitochondrial release factors N(5)-glutamine)
- HHLA1 (HHLA1 neighbor of OC90)
- HS2ST1 (heparan sulfate 2-O-sulfotransferase 1)
- HSD17B11 (hydroxysteroid 17-beta dehydrogenase 11)
- IKBKB (inhibitor of nuclear factor kappa B kinase subunit beta)
- IL16 (interleukin 16)
- IL22RA1 (interleukin 22 receptor subunit alpha 1)
- ITGA2 (integrin subunit alpha 2)
- JUN (Jun proto-oncogene, AP-1 transcription factor subunit)
- KCNA3 (potassium voltage-gated channel subfamily A member 3)
- KDM6A (lysine demethylase 6A)
- KIAA0485
- KRT10 (keratin 10)
- KRT84 (keratin 84)
- LAMP2 (lysosome associated membrane protein 2)
- LIMCH1 (LIM and calponin homology domains 1)
- LINC00574 (long independently transcribed non-coding RNA 574)
- LMO4 (LIM domain only 4)
- LST1 (leukocyte specific transcript 1)
- MAIP1 (matrix AAA peptidase interacting protein 1)
- MCM3 (minichromosome maintenance complex component 3)
- MNAT1 (MNAT1 component of CDK activating kinase)
- NEU2 (neuraminidase 2)
- NOP14-AS1 (NOP14 antisense RNA 1)
- NUP85 (nucleoporin 85)
- PAX4 (paired box 4)
- PLCE1 (phospholipase C epsilon 1)
- PPIL2 (peptidylprolyl isomerase like 2)
- PPP1CC (protein phosphatase 1 catalytic subunit gamma)
- PRAF2 (PRA1 domain family member 2)
- PROM1 (prominin 1)
- PRPH (peripherin)
- PSMG1 (proteasome assembly chaperone 1)
- PTMA (prothymosin alpha)
- RBM15B (RNA binding motif protein 15B)
- RPA2 (replication protein A2)
- SIGLEC8 (sialic acid binding Ig like lectin 8)
- SNCA (synuclein alpha)
- SPICE1 (spindle and centriole associated protein 1)
- TALDO1 (transaldolase 1)
- TANC2 (tetratricopeptide repeat, ankyrin repeat and coiled-coil containing 2)
- TBC1D1 (TBC1 domain family member 1)
- TBC1D31 (TBC1 domain family member 31)
- TCP11L1 (t-complex 11 like 1)
- UBE2C (ubiquitin conjugating enzyme E2 C)
- WASHC3 (WASH complex subunit 3)
- WNT6 (Wnt family member 6)

Down-regulated or lower (96):
AAK1 ABL1 ACRV1 ACTR5 ADAM5 ADCK2 AIMP2 ANKRD27 ANKRD36BP2 ANXA10 ANXA11 ANXA5 APAF1 ARHGDIB ARL1 ASB1 ASB8 ASGR1 ATP5MJ BABAM2 C22orf31 CALML4 CALML5 CASK CCND3
CCNK CD79A CD86 CDC14A CDC16 CDC27 CDH18 CDK16 CDKL5 CENPC CEP170 CIC CLNS1A CNIH1 CNN3 CNTLN CROCC DAXX DDX27 DDX3X DEGS1 DMAC2 DRAM1 EGFL6 EGFR
EIF2B1 ELMO1 EML3 ENOPH1 EPX ERAP1 EXOSC2 EXOSC4 FERMT2 GFI1B GMCL1 GPLD1 GRK3 GTF2A1 GTF2H4 GUCY1A2 H1-1 H2BC9 HADHA HFE HROB HSPH1 IKBKE KLRC3 LYRM1
MAPKAPK2 MELK MICALL1 MTMR7 NENF OXCT1 PAFAH1B3 PRUNE1 RAI14 RALB RETREG2 RPN1 SESN1 SMC4 STAT5B TEX41 TUBB6 WASF3 ZNF821 ZNF862 ZNF91
